# LJP006 HT29 24H-HG-6-64-01-0.37

Organism: Homo sapiens
Source: Enrichr library LINCS L1000 Chem Pert
Set type: genes differentially expressed after treatment with a drug or compound
Resource: https://clue.io/

Up-regulated or higher (45):
- AARS1 (alanyl-tRNA synthetase 1)
- ACSF2 (acyl-CoA synthetase family member 2)
- ADD3 (adducin 3)
- AKR1C3 (aldo-keto reductase family 1 member C3)
- ALCAM (activated leukocyte cell adhesion molecule)
- ANPEP (alanyl aminopeptidase, membrane)
- ASNS (asparagine synthetase (glutamine-hydrolyzing))
- BCL6 (BCL6 transcription repressor)
- CA2 (carbonic anhydrase 2)
- CASP7 (caspase 7)
- CBS (cystathionine beta-synthase)
- CFD (complement factor D)
- COL11A1 (collagen type XI alpha 1 chain)
- CYP1B1 (cytochrome P450 family 1 subfamily B member 1)
- DDIT4 (DNA damage inducible transcript 4)
- EIF4EBP1 (eukaryotic translation initiation factor 4E binding protein 1)
- FAM13A (family with sequence similarity 13 member A)
- GJA1 (gap junction protein alpha 1)
- GPX3 (glutathione peroxidase 3)
- H2AC6 (H2A clustered histone 6)
- HERPUD1 (homocysteine inducible ER protein with ubiquitin like domain 1)
- IPO13 (importin 13)
- JCHAIN (joining chain of multimeric IgA and IgM)
- KIAA0753 (KIAA0753)
- KRT7 (keratin 7)
- MAP1LC3B (microtubule associated protein 1 light chain 3 beta)
- MDFIC (MyoD family inhibitor domain containing)
- MME (membrane metalloendopeptidase)
- NUPR1 (nuclear protein 1, transcriptional regulator)
- PHGDH (phosphoglycerate dehydrogenase)
- PLA2G2A (phospholipase A2 group IIA)
- PRSS23 (serine protease 23)
- PSAT1 (phosphoserine aminotransferase 1)
- PSMB8 (proteasome 20S subunit beta 8)
- PSMB9 (proteasome 20S subunit beta 9)
- PTPRK (protein tyrosine phosphatase receptor type K)
- RARRES1 (retinoic acid receptor responder 1)
- SNHG32 (small nucleolar RNA host gene 32)
- SORL1 (sortilin related receptor 1)
- TCFL5 (transcription factor like 5)
- TOB1 (transducer of ERBB2, 1)
- TOX (thymocyte selection associated high mobility group box)
- TPD52L1 (TPD52 like 1)
- TSC22D3 (TSC22 domain family member 3)
- ZBTB18 (zinc finger and BTB domain containing 18)

Down-regulated or lower (44):
- EPCAM (epithelial cell adhesion molecule)
- ALDH1A3 (aldehyde dehydrogenase 1 family member A3)
- KCNMA1 (potassium calcium-activated channel subfamily M alpha 1)
- S100A2 (S100 calcium binding protein A2)
- PEG3 (paternally expressed 3)
- PTN (pleiotrophin)
- ANO1 (anoctamin 1)
- NFE2L3 (NFE2 like bZIP transcription factor 3)
- STC1 (stanniocalcin 1)
- EIF5A (eukaryotic translation initiation factor 5A)
- IER3 (immediate early response 3)
- SFN (stratifin)
- EREG (epiregulin)
- IGHD (immunoglobulin heavy constant delta)
- RBP1 (retinol binding protein 1)
- GINS2 (GINS complex subunit 2)
- LAMP5 (lysosome associated membrane protein 5)
- CTNNAL1 (catenin alpha like 1)
- KRT6A (keratin 6A)
- HK2 (hexokinase 2)
- RRM2 (ribonucleotide reductase regulatory subunit M2)
- VAV3 (vav guanine nucleotide exchange factor 3)
- EMP1 (epithelial membrane protein 1)
- PTGS2 (prostaglandin-endoperoxide synthase 2)
- NES (nestin)
- DEFB4A (defensin beta 4A)
- REEP1 (receptor accessory protein 1)
- FOSL1 (FOS like 1, AP-1 transcription factor subunit)
- LYN (LYN proto-oncogene, Src family tyrosine kinase)
- AKAP12 (A-kinase anchoring protein 12)
- FABP5 (fatty acid binding protein 5)
- SPRR1A (small proline rich protein 1A)
- RPS5 (ribosomal protein S5)
- EGR2 (early growth response 2)
- EXOSC4 (exosome component 4)
- HMGB2 (high mobility group box 2)
- LGALS1 (galectin 1)
- BGN (biglycan)
- KRT13 (keratin 13)
- FLNA (filamin A)
- COL6A2 (collagen type VI alpha 2 chain)
- CDC45 (cell division cycle 45)
- EIF4E (eukaryotic translation initiation factor 4E)
- PHLDA1 (pleckstrin homology like domain family A member 1)
